Organism: Homo sapiens
Source: Harmonizome dataset Tahoe Therapeutics Tahoe 100M Perturbation Atlas
Set type: drug perturbation
Association: gene-drug perturbation associations by differential expression of gene following drug perturbation
Measurement: gene expression by RNA-seq

Increased expression (100):
- SERPINA1 (serpin family A member 1)
- SERPINE1 (serpin family E member 1)
- APOB (apolipoprotein B)
- FN1 (fibronectin 1)
- MT2A (metallothionein 2A)
- C3 (complement C3)
- FBF1 (Fas binding factor 1)
- ERRFI1 (ERBB receptor feedback inhibitor 1)
- GPAM (glycerol-3-phosphate acyltransferase, mitochondrial)
- EEF2 (eukaryotic translation elongation factor 2)
- GPC3 (glypican 3)
- TIMP1 (TIMP metallopeptidase inhibitor 1)
- TF (transferrin)
- GAPDH (glyceraldehyde-3-phosphate dehydrogenase)
- SLC38A2 (solute carrier family 38 member 2)
- ELL2 (elongation factor for RNA polymerase II 2)
- TRIM26 (tripartite motif containing 26)
- ITGA2 (integrin subunit alpha 2)
- APOA2 (apolipoprotein A2)
- RPL11 (ribosomal protein L11)
- FTL (ferritin light chain)
- RPS12 (ribosomal protein S12)
- DSPP (dentin sialophosphoprotein)
- PABPC1 (poly(A) binding protein cytoplasmic 1)
- A2M (alpha-2-macroglobulin)
- NKD1 (NKD inhibitor of Wnt signaling pathway 1)
- LRRTM4 (leucine rich repeat transmembrane neuronal 4)
- ARHGAP9 (Rho GTPase activating protein 9)
- RPLP0 (ribosomal protein lateral stalk subunit P0)
- ENO1 (enolase 1)
- ITPR2 (inositol 1,4,5-trisphosphate receptor type 2)
- CCL20 (C-C motif chemokine ligand 20)
- KIF5B (kinesin family member 5B)
- SERPINA3 (serpin family A member 3)
- CFB (complement factor B)
- RPS6 (ribosomal protein S6)
- ITGAV (integrin subunit alpha V)
- ACSL4 (acyl-CoA synthetase long chain family member 4)
- RALGAPA2 (Ral GTPase activating protein catalytic subunit alpha 2)
- PRAG1 (PEAK1 related, kinase-activating pseudokinase 1)
- VPS54 (VPS54 subunit of GARP complex)
- MRTFA (myocardin related transcription factor A)
- RPL35A (ribosomal protein L35a)
- DCBLD2 (discoidin, CUB and LCCL domain containing 2)
- TPT1 (tumor protein, translationally-controlled 1)
- AFDN (afadin, adherens junction formation factor)
- VCL (vinculin)
- PTPN12 (protein tyrosine phosphatase non-receptor type 12)
- PAWR (pro-apoptotic WT1 regulator)
- MAP4K4 (mitogen-activated protein kinase kinase kinase kinase 4)
- MBNL3 (muscleblind like splicing regulator 3)
- ITIH2 (inter-alpha-trypsin inhibitor heavy chain 2)
- HSP90AB1 (heat shock protein 90 alpha family class B member 1)
- BCL2L1 (BCL2 like 1)
- SCD (stearoyl-CoA desaturase)
- RPS8 (ribosomal protein S8)
- CPE (carboxypeptidase E)
- APOE (apolipoprotein E)
- RACK1 (receptor for activated C kinase 1)
- SPTBN1 (spectrin beta, non-erythrocytic 1)
- LDHA (lactate dehydrogenase A)
- PLOD2 (procollagen-lysine,2-oxoglutarate 5-dioxygenase 2)
- NFAT5 (nuclear factor of activated T cells 5)
- PCBP2 (poly(rC) binding protein 2)
- RPS19 (ribosomal protein S19)
- PRRC2C (proline rich coiled-coil 2C)
- FAT1 (FAT atypical cadherin 1)
- HIF1A (hypoxia inducible factor 1 subunit alpha)
- PTBP3 (polypyrimidine tract binding protein 3)
- SFTPA2 (surfactant protein A2)
- PEG10 (paternally expressed 10)
- GDF15 (growth differentiation factor 15)
- MDM2 (MDM2 proto-oncogene)
- MAN1A1 (mannosidase alpha class 1A member 1)
- ITGB1 (integrin subunit beta 1)
- HSPD1 (heat shock protein family D (Hsp60) member 1)
- RPL23 (ribosomal protein L23)
- ABCA5 (ATP binding cassette subfamily A member 5)
- ABCA1 (ATP binding cassette subfamily A member 1)
- ERO1A (endoplasmic reticulum oxidoreductase 1 alpha)
- SLC6A14 (solute carrier family 6 member 14)
- ABTB3 (ankyrin repeat and BTB domain containing 3)
- TGFBR2 (transforming growth factor beta receptor 2)
- ICAM1 (intercellular adhesion molecule 1)
- SPATS2L (spermatogenesis associated serine rich 2 like)
- ID2 (inhibitor of DNA binding 2)
- CAPZB (capping actin protein of muscle Z-line subunit beta)
- JMJD1C (jumonji domain containing 1C)
- LCOR (ligand dependent nuclear receptor corepressor)
- FOXO1 (forkhead box O1)
- TMEM123 (transmembrane protein 123)
- RPL37A (ribosomal protein L37a)
- WAC (WW domain containing adaptor with coiled-coil)
- ARHGEF18 (Rho/Rac guanine nucleotide exchange factor 18)
- RPL9 (ribosomal protein L9)
- TM4SF1 (transmembrane 4 L six family member 1)
- PEG3 (paternally expressed 3)
- RPS23 (ribosomal protein S23)
- RPLP1 (ribosomal protein lateral stalk subunit P1)
- SORL1 (sortilin related receptor 1)

Decreased expression (100):
- IGF2 (insulin like growth factor 2)
- AKAP12 (A-kinase anchoring protein 12)
- GMDS (GDP-mannose 4,6-dehydratase)
- SAMD4A (sterile alpha motif domain containing 4A)
- GBE1 (1,4-alpha-glucan branching enzyme 1)
- INTS6 (integrator complex subunit 6)
- GPC6 (glypican 6)
- AGAP1 (ArfGAP with GTPase domain, ankyrin repeat and PH domain 1)
- HIVEP2 (HIVEP zinc finger 2)
- LRMDA (leucine rich melanocyte differentiation associated)
- ZBTB20 (zinc finger and BTB domain containing 20)
- PDLIM5 (PDZ and LIM domain 5)
- ASPH (aspartate beta-hydroxylase)
- TRIO (trio Rho guanine nucleotide exchange factor)
- EXT1 (exostosin glycosyltransferase 1)
- ATP10A (ATPase phospholipid transporting 10A (putative))
- ATXN1 (ataxin 1)
- DTNA (dystrobrevin alpha)
- FMNL2 (formin like 2)
- GK (glycerol kinase)
- ROBO1 (roundabout guidance receptor 1)
- RERE (arginine-glutamic acid dipeptide repeats)
- PTPRK (protein tyrosine phosphatase receptor type K)
- KIAA1217 (KIAA1217)
- RIGI (RNA sensor RIG-I)
- RNF213 (ring finger protein 213)
- MAML2 (mastermind like transcriptional coactivator 2)
- SOX5 (SRY-box transcription factor 5)
- PLXDC2 (plexin domain containing 2)
- NPAS2 (neuronal PAS domain protein 2)
- FLNB (filamin B)
- RAD51B (RAD51 paralog B)
- ZHX2 (zinc fingers and homeoboxes 2)
- SUPT3H (SPT3 homolog, SAGA and STAGA complex component)
- LPP (LIM domain containing preferred translocation partner in lipoma)
- STAT1 (signal transducer and activator of transcription 1)
- TTC28 (tetratricopeptide repeat domain 28)
- KDM4B (lysine demethylase 4B)
- MYO1E (myosin IE)
- PLCB1 (phospholipase C beta 1)
- ATF7IP2 (activating transcription factor 7 interacting protein 2)
- CHST15 (carbohydrate sulfotransferase 15)
- SQSTM1 (sequestosome 1)
- PITPNC1 (phosphatidylinositol transfer protein cytoplasmic 1)
- HSPA5 (heat shock protein family A (Hsp70) member 5)
- NHSL1 (NHS like 1)
- NABP1 (nucleic acid binding protein 1)
- GOLGB1 (golgin B1)
- HPCAL1 (hippocalcin like 1)
- EIF4G3 (eukaryotic translation initiation factor 4 gamma 3)
- HDAC4 (histone deacetylase 4)
- IMMP2L (inner mitochondrial membrane peptidase subunit 2)
- HOMER1 (homer scaffold protein 1)
- CRIM1 (cysteine rich transmembrane BMP regulator 1)
- EHBP1 (EH domain binding protein 1)
- FAM107B (family with sequence similarity 107 member B)
- MX2 (MX dynamin like GTPase 2)
- PSD3 (pleckstrin and Sec7 domain containing 3)
- ENKUR (enkurin, TRPC channel interacting protein)
- PTPRN2 (protein tyrosine phosphatase receptor type N2)
- ERN1 (endoplasmic reticulum to nucleus signaling 1)
- HNRNPA2B1 (heterogeneous nuclear ribonucleoprotein A2/B1)
- DNAH17 (dynein axonemal heavy chain 17)
- MAGI2 (membrane associated guanylate kinase, WW and PDZ domain containing 2)
- FKTN (fukutin)
- SLC9A1 (solute carrier family 9 member A1)
- AHNAK (AHNAK nucleoprotein)
- TBC1D22A (TBC1 domain family member 22A)
- COL27A1 (collagen type XXVII alpha 1 chain)
- GRB10 (growth factor receptor bound protein 10)
- FRMD5 (FERM domain containing 5)
- LARGE1 (LARGE xylosyl- and glucuronyltransferase 1)
- IGF1R (insulin like growth factor 1 receptor)
- PARD3 (par-3 family cell polarity regulator)
- ZSWIM6 (zinc finger SWIM-type containing 6)
- TMSB10 (thymosin beta 10)
- ZCCHC7 (zinc finger CCHC-type containing 7)
- GCLC (glutamate-cysteine ligase catalytic subunit)
- RCC1 (regulator of chromosome condensation 1)
- STK17A (serine/threonine kinase 17a)
- CLIC4 (CLIC family member 4)
- CP (ceruloplasmin)
- UGDH (UDP-glucose 6-dehydrogenase)
- RPS6KA2 (ribosomal protein S6 kinase A2)
- TNS3 (tensin 3)
- PLIN2 (perilipin 2)
- MKLN1 (muskelin 1)
- PALLD (palladin, cytoskeletal associated protein)
- PMM2 (phosphomannomutase 2)
- TNS1 (tensin 1)
- KDM4C (lysine demethylase 4C)
- SLC41A2 (solute carrier family 41 member 2)
- HM13 (histocompatibility minor 13)
- PRDM2 (PR/SET domain 2)
- FAM13A (family with sequence similarity 13 member A)
- ADARB1 (adenosine deaminase RNA specific B1)
- SPSB1 (splA/ryanodine receptor domain and SOCS box containing 1)
- CANX (calnexin)
- LMO7 (LIM domain 7)
- ABTB2 (ankyrin repeat and BTB domain containing 2)

Set: Flutamide_HepG2/C3A
Flutamide perturbation in HepG2/C3A cell line (Tahoe Therapeutics)
